KSR2 knockdown 96h A375
Homo sapiens, Enrichr library L1000 Kinase and GPCR Perturbations

Set type: genes differentially expressed after knockdown, knockout, mutation or overexpression of the named gene
Resource: https://clue.io/

Up-regulated or higher (300):
SIAH1, FGF5, PDE12, TAF7, KCTD15, GDE1, PPP4R4, ZNF334, ZBTB44, ZNF3, GYS2, TMEM140, GHRHR, MINDY2, CAPN6, KIF24, CASKIN2, PHF14, MEAK7, RS1, PTPRJ, ADAM11, SIGLEC8, FCF1, CNR2,
DNAI2, WIPF2, CDK14, NOTCH1, RBMXL2, HES2, CAMK1G, MFSD12, FAT1, ANKRD6, IL21, NPC1, ASPHD1, RPL28, CNOT4, MLNR, ZMYM1, SNRNP70, OR2B2, SOX2, ADAM10, RHCG, TEX12, MAP3K8, PRKG1,
ADGRF1, SAG, EHMT1, AFF2, BLTP1, PODNL1, TRAF4, LOC100499177, ATP6V1D, SP2, OR3A2, MEX3C, LINC00597, H2AC4, NACA4P, ATP8B3, ACKR4, DMC1, MIEF1, THPO, TFCP2L1, G6PC2, TMEM39B, TRIM23, ZNF440,
OCA2, GNRH1, DNAH2, SCTR, L3MBTL1, IGSF9B, P2RX2, PRDM14, ALX3, AAK1, TEX10, CFAP46, RRP15, CHRNA10, KCNIP2, MTRF1L, USP29, MCPH1, TSHB, DNTT, PFDN5, ZFP37, PRG4, BAIAP2L2, IFNA1,
GRIK2, MICAL3, PSG7, MASP2, SLC35F5, BMP3, RMND5B, RINT1, FUT3, TCP11L1, HR44, HRH3, CTDSPL, IKBKB, AIP, CRHR2, MRPL9, PLA2G4A, ZNF212, ATP11B, SP110, RASAL2, MTMR9, MRPS18C, ZNF573,
RASGRP2, GTF2A1, NPVF, METTL2B, AVEN, DESI1, ZNF14, MED9, GNRHR, PURG, GPR3, ATXN10, ADCY10, TRIM21, KCNE5, HIF3A, PDE1C, TRMT1L, FN3K, NRDE2, FBXO34, LRRC42, NUP58, KRT36, SMNDC1,
CEP162, MYC, ANXA2P3, PLA2R1, TBR1, P2RY4, GSC2, CEP97, RFX3, ATXN3, MYLK3, DCUN1D1, TES, HEMK2, DMRT1, XYLB, NDUFAF4, GEMIN2, PKP2, ATP4A, TRABD, NPHP1, FETUB, TIMM17A, TIAM2,
KCTD9, SCN8A, ZNF154, ZBED4, KIAA1654, RBM4, NOS1, RABGGTB, FMO2, FYCO1, KRTAP2-4, RAP1GAP2, GPLD1, TTLL12, THBS3, SNX13, P2RX1, RBM48, LOC100294145, RPUSD2, ADAT1, ZFP30, MEOX2, TRIM13, ATG12,
TAS2R3, RRP12, LCAT, ARPP21, CACNG5, FPR2, ZNF614, NISCH, PCYT1B, USB1, HS3ST3B1, LRRC36, VAMP1, GRIN2B, IGHA1, SENP6, SAMD4A, GNL1, CRB1, MGC2752, CLSPN, PRKAA2, FOXO4, DUSP7, OR6A2,
ADTRP, DPP3, LCOR, PAPOLG, PCDHA2, PCDHA6, OR2J3, CHRNB4, SNAP23, BAG5, RBM26, KIR3DS1, ZNF79, MYF5, CCR3, TBX5, COX16, S1PR5, TGFB2, DIPK2B, CHRNE, CTIF, BTBD7, TUBA8, OLFML1,
CCL7, ZNF286A, PRKAG2, VPS50, RSBN1, SCNM1, SEC63, SLIT3, DKFZP547G183, DCUN1D4, SRSF8, DNAJB6, GPRIN2, CILP, GPT, HMBOX1, SH2D3C, CRKL, SLC22A1, GFOD1, NR2C2, EPHB3, TAF1A, SMIM2, TCF20,
SGTA, TRIM45, FCHO1, KEL, FLCN, NLRP3, PTPN13, INSR, RPN1, RNPS1, SLC22A7, EIF5A2, SLC34A1, EIF3M, MYCT1, DRD1, FASTKD2, CCT8, IQCB1, POLR1C, MED17, EZH2, CLDN9, TTC4, HTR1A

Down-regulated or lower (300):
ABCB11, ABCD1, ABHD14A, ACAD10, ACADS, ACKR2, ACTL6B, ADAMTS13, ADAMTS9, ADAMTSL4, ADGRB2, AGFG2, AIRE, ALG12, AMELY, ANAPC5, ANKHD1, ANO10, APH1B, ARHGAP1, ARL6IP4, ARR3, ART1, ATF6, ATP13A2,
ATP5F1B, ATP5IF1, AVPR1B, BCAP29, BCL2L10, BCL7B, BCS1L, BEX1, BHLHE40, BIRC5, BLMH, BLTP3B, BMP1, BRCA1, BRCA2, C2CD5, CACNA1F, CACNB1, CAPN10, CAPZB, CATSPERZ, CBR1, CCDC33, CCDC91, CD209,
CDC25A, CDC25C, CDC45, CDK13, CDK16, CDK4, CDKN2C, CDKN2D, CEACAM21, CEACAM3, CENPI, CHEK2, CHRD, CLASP2, CLCA1, CLDN16, COLGALT2, COPA, COX8A, CPAP, CPSF6, CROCCP3, CRX, CSDE1, CSRNP3,
CSTF2, CXCL2, DCAF11, DCAF7, DCK, DCTN1, DGCR11, DGCR5, DHFR, DIMT1, DKFZP434A062, DNM1, DONSON, DSCC1, DUS2, DUT, ECHS1, EEF1A1, EFCAB14, EIF2AK1, ENG, FANCC, FANCG, FHL3, FLOT2,
FRS2, FRS3, GATAD1, GDF2, GET1, GIP, GLB1, GLE1, GLT8D1, GLUD1, GNAS, GNL3LP1, GOLGA1, GOLGA2, GOLGA2P5, GPATCH2, GPR45, GRAMD1B, GRK2, GSS, GTSE1, HACL2, HAP1, HAUS4, HAUS7,
HAVCR1, HEXA, HEYL, HFE, HGC6.3, HIP1R, HMGCS1, HOXA2, HOXA4, HTR6, HYDIN, HYI, IGHG1, IL10RB, INPP5J, IPO8, ITGAE, ITIH4, JADE1, KIAA0586, KLK2, LAGE3, LAMA3, LGALS14, LMO1,
LOC100128640, LRRFIP2, LSS, LYZL6, MAGEA10, MAP6D1, MAPK1, MAPK13, MAST1, MIOS, MKRN2, MLN, MPZL1, MRE11, MRM2, MRPL3, MRPL33, MRPL40, MTMR2, MTNR1B, MUTYH, MVK, MXD3, NAGA, NANS,
NAP1L3, NAPA, NCAPH2, NCF4, NCS1, NDUFA2, NECAB3, NELFB, NELL1, NEUROD4, NFKB1, NFKBIA, NOVA1, NRDC, NRP1, NUCB2, NUDT1, NUP42, NUP93, OAS3, OBSCN, OR7E156P, OSGEPL1, PAQR6, PARM1,
PARVB, PCDH1, PDCD2, PDHB, PDX1, PFKFB4, PHLDB1, PHOX2A, PIGC, PIGO, PIGQ, PIK3C2B, PIN1P1, PKN1, PLAAT2, PLEC, PLEKHS1, PMS2P2, PMS2P3, POU6F1, PPFIA2, PPIL2, PRODH2, PRSS2, PYCR3,
RAB27A, RANGAP1, RBBP9, RBL2, REG1CP, RFC3, ROM1, RPL13A, RPL21, RPL27, RPL30, RPL32, RPL9, RPS10, RPS15A, RPS3A, RPS4X, RRAGD, RRP8, RTRAF, SATB1, SCD, SCNN1G, SCP2, SEC13,
SH3GLB2, SHOC2, SLC30A5, SLC35F2, SLC35F6, SLC37A4, SLC38A10, SLC8B1, SLCO2B1, SMOX, SNAP25, SNAPC5, SNX17, SP140, SPCS1, STARD3, STK25, SUOX, SURF2, SYT2, TAF5, TASOR, TCIRG1, TCN2, TEX28,
TGFBR2, TIMP2, TJP1, TLK1, TMEM50A, TMOD1, TMUB2, TPGS2, TRAK2, TRPM3, TTC38, TUBA1B, TUBG2, TUBGCP2, TYMS, UBC, UBOX5, UBXN4, USP47, VCX2, WAS, XPNPEP1, ZFPL1, ZMAT5, ZNF672
